# CPC004 VCAP 24H-forskolin-10.0

Organism: Homo sapiens
Source: Enrichr library LINCS L1000 Chem Pert
Set type: genes differentially expressed after treatment with a drug or compound
Resource: https://clue.io/

Up-regulated or higher (12):
ATXN2L, CLN8, FASTKD5, GPER1, IPO9, KLHL35, MVB12B, NEU2, NOX1, OCEL1, TANC2, TNFRSF11B

Down-regulated or lower (14):
- CTTN (cortactin)
- AKT1 (AKT serine/threonine kinase 1)
- ASAP2 (ArfGAP with SH3 domain, ankyrin repeat and PH domain 2)
- ATP2C1 (ATPase secretory pathway Ca2+ transporting 1)
- MEIS3P1 (Meis homeobox 3 pseudogene 1)
- IGFBP1 (insulin like growth factor binding protein 1)
- MTMR7 (myotubularin related protein 7)
- NBR1 (NBR1 autophagy cargo receptor)
- CRYZ (crystallin zeta)
- SPTAN1 (spectrin alpha, non-erythrocytic 1)
- NCR3 (natural cytotoxicity triggering receptor 3)
- CDKN2D (cyclin dependent kinase inhibitor 2D)
- MAP2K2 (mitogen-activated protein kinase kinase 2)
- FGA (fibrinogen alpha chain)
